Gene set: CRCGN013_HEPG2_24H:F13
Species: Homo sapiens
Database: Harmonizome dataset Carcinogenome Chemical Perturbation Carcinogenicity Signatures
Description: (1s,2s)-2-(1-methyl-2-oxohydrazino)-1-phenyl-1-propanol 19.98 um perturbation at 24 h in HEPG2 (Carcinogenome)
Set type: small molecule perturbation
Association: gene-small molecule perturbation associations by differential expression of gene following small molecule perturbation
Measurement: gene expression by L1000 assay

Increased expression (16):
- GPER1 (G protein-coupled estrogen receptor 1)
- PPARG (peroxisome proliferator activated receptor gamma)
- GATA3 (GATA binding protein 3)
- RRS1 (regulator of ribosome synthesis 1)
- NOSIP (nitric oxide synthase interacting protein)
- CYCS (cytochrome c, somatic)
- SFTPB (surfactant protein B)
- CDC45 (cell division cycle 45)
- CEBPZ (CCAAT enhancer binding protein zeta)
- HSPA1A (heat shock protein family A (Hsp70) member 1A)
- SSBP2 (single stranded DNA binding protein 2)
- DCUN1D4 (defective in cullin neddylation 1 domain containing 4)
- STIMATE (STIM activating enhancer)
- CLPX (caseinolytic mitochondrial matrix peptidase chaperone subunit X)
- PRKRA (protein activator of interferon induced protein kinase EIF2AK2)
- PRR15L (proline rich 15 like)

Decreased expression (20):
IARS2 NUP85 HMGCS1 LDHD ITFG1 CD58 GOLT1B WASHC4 PCK2 MRPS7 TOMM34 KCTD2 HTRA1 SMIM5 MAP7 RAI14 AZGP1 MAPK13 DSG2 NAT9
